# MRPS14

Organism: Homo sapiens
Source: CM4AI KOLF21J CRISPRi Gene Perturbation Atlas, Harmonizome

Up-regulated genes (299):
ABCC9, ACADL, ACR, ACSL5, ACTL8, AGBL1, AKNAD1, ALDH3B1, ALDH8A1, ALOXE3, AMDHD1, AMMECR1L, AMN, ANKRD53, ANKS4B, AP2S1, AP5Z1, APIP, ARB2A, ARHGAP20, ARL14EPL, ARL8B, ASCL2, BOLA2, BRI3,
C16orf78, C18orf32, C1orf87, C1QL4, C20orf144, C3orf22, C8orf90, CABYR, CADPS2, CALCRL, CCDC177, CCDC27, CCN2, CD99, CEACAM8, CEBPD, CFAP276, CFAP97D1, CHPT1, CIROZ, CLMN, CLPSL1, CMC1, CNOT6, COL11A1,
COLQ, CRIP2, CRIPT, CUX1, CXCR6, CYP3A43, DAO, DAZAP1, DCAF7, DDX4, DIS3, DLX2, DSEL, DUSP13B, EBF2, EFCC1, ELAVL3, EMC6, EPHB3, ERAP2, ERCC2, ERVV-2, ESYT2, ETNPPL, ETV3L,
FAM153A, FBXO40, FBXO8, FGF10, FOXC1, FPR1, FUT6, GARIN1A, GATA4, GCKR, GCNT4, GDF7, GIMAP4, GLUD2, GML, GOLGA8K, GPBAR1, GPRASP3, GPRC5A, GRIN3B, GRP, GSTA1, GSTT2B, GYS2, GZF1,
H1-6, HAMP, HEPHL1, HHAT, HHEX, HTR1B, IDO1, IDO2, IFIT2, IGSF6, IL19, INTS1, ITGAM, KATNAL1, KCNJ14, KCNK9, KCNN4, KCTD5, KLF4, KLHDC1, KLHL6, KNG1, KRT17, KRTAP5-11, KRTDAP,
KY, KYNU, LCE7A, LILRA6, LPAR2, LRRC25, LRRC43, LRRK2, LST1, LYPD5, LYSMD2, MAIP1, MAN2A2, MAP3K19, MB, MGAT4C, MLC1, MMADHC, MMS19, MND1, MSGN1, MST1R, MSTO1, MUC3A, MUCL3,
MYH13, MYLK2, NAE1, NARS1, NAT16, NBPF26, NCOA1, NDST4, NEURL3, NLRP6, NOTCH2NLR, NPC1L1, NT5DC4, NUP43, OR14A2, OR2D2, OR56A4, P2RY13, PAGE4, PARD6G, PARVG, PCDHA9, PCDHB12, PCDHB13, PCDHGA4,
PCED1B, PDYN, PEX5L, PIGK, PIGZ, PIK3R6, PIRT, PLA2G2C, PLEKHG7, PLXDC2, PM20D1, PMCH, PON1, PPBP, PPP2R2B, PRCP, PRM1, PRODH2, PRSS41, PSAT1, PSTPIP1, PTGDR, PTGER2, PTGFR, PTH,
RAB20, RAB3IL1, RAB44, RASEF, RBFOX1, RIC1, RIMS3, RLBP1, RNASEL, RNF113B, RPL12, RPL24, RPL27A, RPL36A, RPS17, RPS21, RPS25, RPS29, RUMY1, RUNDC3A, RYR3, S100A14, S100B, SAP18, SASH3,
SCIN, SEMA6A, SERF2, SHE, SIAH3, SLC17A4, SLC22A11, SLC22A14, SLC25A43, SLC39A11, SLC4A7, SLC5A1, SLC5A2, SLC7A11, SMIM22, SORBS2, SOX4, SPINK4, SPMIP9, STAP1, STMN4, SULT1A3, SULT4A1, SYN3, SYNE3,
TAS2R3, TBC1D30, TBX1, TDRD1, TEKTL1, TENT5D, TEX12, TEX53, TF, THBD, THSD8, TIGD3, TLK2, TLR8, TMC2, TMED2, TMEM132E, TMEM185A, TMEM31, TMPRSS11F, TMPRSS2, TMTC4, TNFAIP6, TNFRSF6B, TNFSF13B,
TNNI1, TPTE, TRPC7, TRPV6, TSKS, TTLL8, TWIST1, UCP3, USP26, USP32, VAV1, VEGFD, VPS37D, WDR93, WEE2, WNT8B, XPNPEP2, YPEL1, ZAR1L, ZIC4, ZNF2, ZNF492, ZNF705D, ZNF765
